# DDX39A

Organism: Homo sapiens
Source: CM4AI KOLF21J CRISPRi Gene Perturbation Atlas, Harmonizome

Up-regulated genes (246):
ANGPTL6, RPEL1, SIX6, NTSR2, SNAP25, CD34, SV2B, IGIP, SEL1L2, ABRA, HINFP, SPMIP7, NELFCD, MMD, SERBP1, NPIPA8, PLA2G12B, BORCS6, SMIM47, JADE3, PHETA1, CTSS, CASR, CSAG1, LRRTM4,
IMP3, SSU72, TMEM215, HAO2, LAMP3, MUC6, TOR4A, PSG9, FGFBP1, SMOC2, MYBPC2, TMPRSS11F, SEPSECS, NDP, ZNF157, MMP20, MAGEF1, PLGLB2, C9orf50, TMEM61, FAM3D, CHST9, CCDC185, MAFF, H2BC6,
LRRC14B, SST, CAPSL, DPH1, MT1M, MYCT1, ACTR3, GNGT2, TMEM229A, CLEC18C, LGR5, SPMIP11, FXYD2, ZNF540, TGM5, FADS6, JCHAIN, ZDHHC9, GNA15, BTF3L4, ETNPPL, CHADL, KCNF1, FGF21, EMC3,
NRROS, PCDHAC2, KLHL6, RHCG, NDUFA6, ZNF835, NCSTN, CHRM4, IGFL3, CSMD3, MUC22, PAPOLB, MRGPRX3, CHRNA10, VSX2, SULT1A4, UNC13C, IL9R, CABP4, DLC1, CEP295NL, NECTIN4, ACBD5, RIPPLY3, F5,
AP1AR, PCDH8, OASL, SPAG4, ESM1, ANOS1, P2RY8, ERVFRD-1, ALOX15B, NMI, SLC7A13, SPEF1, TACSTD2, NYX, TUBB8, CLP1, KCNIP3, CELA2A, KL, SMLR1, HHEX, ADAMTSL5, HPR, OR8A1, ZNF273,
MYPN, TCF7L2, WFDC3, PDSS2, CXCL11, FCGR2A, HIPK4, HIGD1C, ABCA10, CLEC4D, NEFM, TENT5C, DCST2, TRAPPC11, GPR55, CCNA1, CHMP3, GNL3, PLA2R1, KBTBD2, MUC7, SIGLEC6, TMEM235, GHSR, NEU4,
FKBP1C, CD4, HSD11B1, TMCO2, CYP1A1, PROC, GSTT2B, MYBPHL, PDZRN4, KRTAP4-1, DDX6, BIK, LY6G6C, GABRA4, TRIM50, LILRB3, INCA1, ACSL1, GPATCH2, PROB1, ACOT12, GFI1B, TMPPE, ELL2, TRA2A,
HHIPL2, PROKR1, MUC19, CCDC7, GREP1, ZGLP1, CYP2J2, ELK4, PRKACG, CRHBP, FOSB, PFKP, SYCE3, GNAI2, PCDHGA11, IL22RA2, RAVER2, ATP1A4, FIMP1, GFY, ABCC10, KRT20, MS4A4E, GTPBP2, SH2D1A,
KHDC3L, TRAF6, ADGRF4, PAG1, TNNT3, ANGPTL3, LAIR1, LGALS2, CCL25, TTC9B, MS4A13, GFOD1, PROZ, DIPK2B, SPATA12, PPP1R14B, THRSP, NOX3, CD3E, RUSC2, LOC124906010, ITPA, ATOH8, ZNF843, HCRTR1,
FOXS1, SHOX2, CYP3A4, ODAPH, DEFB131B, FMO2, FAM220A, SH2D7, SPMAP2L, HBZ, IQCN, HEPHL1, RNF148, ZBED6, TMEM238L, SRXN1, JTB, C9, ZNF441, GRIN2C, OR1B1
